Organism: Homo sapiens
Source: Enrichr library Proteomics Drug Atlas 2023
Set type: proteins whose abundance changes after treatment with a compound
Resource: https://www.nature.com/articles/s41587-022-01539-0

Up-regulated or higher (148):
- RUSC1 (RUN and SH3 domain containing 1)
- DOHH (deoxyhypusine hydroxylase)
- ARL6IP6 (ARF like GTPase 6 interacting protein 6)
- ATP8B3 (ATPase phospholipid transporting 8B3)
- ALDH3B1 (aldehyde dehydrogenase 3 family member B1)
- CKS2 (CDC28 protein kinase regulatory subunit 2)
- KIAA1210 (KIAA1210)
- CAB39L (calcium binding protein 39 like)
- MEST (mesoderm specific transcript)
- RABEP2 (rabaptin, RAB GTPase binding effector protein 2)
- SAMTOR (S-adenosylmethionine sensor upstream of mTORC1)
- BBS1 (Bardet-Biedl syndrome 1)
- SPNS1 (SPNS lysolipid transporter 1, lysophospholipid)
- HGH1 (HGH1 cochaperone)
- CDKN3 (cyclin dependent kinase inhibitor 3)
- SERF2 (small EDRK-rich factor 2)
- ZFP37 (ZFP37 zinc finger protein)
- HERC3 (HECT and RLD domain containing E3 ubiquitin protein ligase 3)
- ODC1 (ornithine decarboxylase 1)
- DEGS1 (delta 4-desaturase, sphingolipid 1)
- FAM120C (family with sequence similarity 120 member C)
- ZNF711 (ZFX family zinc finger ZNF711)
- NRP1 (neuropilin 1)
- TFPT (TCF3 fusion partner)
- PTCD2 (pentatricopeptide repeat domain 2)
- PIGX (phosphatidylinositol glycan anchor biosynthesis class X)
- CCDC170 (coiled-coil domain containing 170)
- IGFN1 (immunoglobulin like and fibronectin type III domain containing 1)
- MAF1 (MAF1 negative regulator of RNA polymerase III)
- NFKBIE (NFKB inhibitor epsilon)
- ZNF367 (zinc finger protein 367)
- LRR1 (leucine rich repeat protein 1)
- METTL22 (methyltransferase 22, Kin17 lysine)
- SMAD1 (SMAD family member 1)
- GABPB1 (GA binding protein transcription factor subunit beta 1)
- CRIM1 (cysteine rich transmembrane BMP regulator 1)
- TCF19 (transcription factor 19)
- KMT2B (lysine methyltransferase 2B)
- SLC7A1 (solute carrier family 7 member 1)
- HIVEP1 (HIVEP zinc finger 1)
- RPL21 (ribosomal protein L21)
- ZNF581 (zinc finger protein 581)
- RBM3 (RNA binding motif protein 3)
- GPN3 (GPN-loop GTPase 3)
- GALNT13 (polypeptide N-acetylgalactosaminyltransferase 13)
- SLC43A3 (solute carrier family 43 member 3)
- PPT2 (palmitoyl-protein thioesterase 2)
- FGFR4 (fibroblast growth factor receptor 4)
- SPICE1 (spindle and centriole associated protein 1)
- DNAH6 (dynein axonemal heavy chain 6)
- ZXDC (ZXD family zinc finger C)
- RUSC2 (RUN and SH3 domain containing 2)
- KLHL15 (kelch like family member 15)
- RPE (ribulose-5-phosphate-3-epimerase)
- TTLL7 (tubulin tyrosine ligase like 7)
- ATF6B (activating transcription factor 6 beta)
- RNFT2 (ring finger protein, transmembrane 2)
- F2R (coagulation factor II thrombin receptor)
- DMTF1 (cyclin D binding myb like transcription factor 1)
- WSB1 (WD repeat and SOCS box containing 1)
- SNTB1 (syntrophin beta 1)
- RARG (retinoic acid receptor gamma)
- PEG10 (paternally expressed 10)
- ENOX1 (ecto-NOX disulfide-thiol exchanger 1)
- TMEM184B (transmembrane protein 184B)
- ZNF566 (zinc finger protein 566)
- BNIP2 (BCL2 interacting protein 2)
- CEP57 (centrosomal protein 57)
- PAK5 (p21 (RAC1) activated kinase 5)
- ZWINT (ZW10 interacting kinetochore protein)
- THAP9 (THAP domain containing 9)
- TRMT112 (tRNA methyltransferase activator subunit 11-2)
- FAM76A (family with sequence similarity 76 member A)
- F3 (coagulation factor III, tissue factor)
- CCAR2 (cell cycle and apoptosis regulator 2)
- ANKRD18B (ankyrin repeat domain 18B)
- SERINC3 (serine incorporator 3)
- ZNF324 (zinc finger protein 324)
- FANCM (FA complementation group M)
- TLCD3A (TLC domain containing 3A)
- NFE2L1 (NFE2 like bZIP transcription factor 1)
- WDR90 (WD repeat domain 90)
- SUV39H2 (SUV39H2 histone lysine methyltransferase)
- ANKRD54 (ankyrin repeat domain 54)
- CCDC14 (coiled-coil domain containing 14)
- GON7 (GON7 subunit of KEOPS complex)
- SUSD1 (sushi domain containing 1)
- MRPS24 (mitochondrial ribosomal protein S24)
- METRN (meteorin, glial cell differentiation regulator)
- BBS9 (Bardet-Biedl syndrome 9)
- TROAP (trophinin associated protein)
- TMEM14C (transmembrane protein 14C)
- HECTD4 (HECT domain E3 ubiquitin protein ligase 4)
- PRDM16 (PR/SET domain 16)
- CCDC167 (coiled-coil domain containing 167)
- DUOX1 (dual oxidase 1)
- RCAN1 (regulator of calcineurin 1)
- ELF4 (E74 like ETS transcription factor 4)
- ITGA6 (integrin subunit alpha 6)
- HOXB7 (homeobox B7)
- MID1IP1 (MID1 interacting protein 1)
- SYTL3 (synaptotagmin like 3)
- ACTBL2 (actin beta like 2)
- POP7 (POP7 ribonuclease P/MRP subunit)
- SLC6A17 (solute carrier family 6 member 17)
- MON1A (MON1 vesicular trafficking associated A)
- GTF3A (general transcription factor IIIA)
- ZFAT (zinc finger and AT-hook domain containing)
- CDC45 (cell division cycle 45)
- DENND4A (DENN domain containing 4A)
- ZNF239 (zinc finger protein 239)
- SEMA6B (semaphorin 6B)
- XIRP2 (xin actin binding repeat containing 2)
- COL11A1 (collagen type XI alpha 1 chain)
- ABHD13 (abhydrolase domain containing 13)
- TUBA1C (tubulin alpha 1c)
- SPTB (spectrin beta, erythrocytic)
- RPL27 (ribosomal protein L27)
- CBX7 (chromobox 7)
- NEK4 (NIMA related kinase 4)
- GTF2IRD1 (GTF2I repeat domain containing 1)
- IFITM3 (interferon induced transmembrane protein 3)
- DOP1A (DOP1 leucine zipper like protein A)
- SCAPER (S-phase cyclin A associated protein in the ER)
- NEK2 (NIMA related kinase 2)
- VSIR (V-set immunoregulatory receptor)
- ADCK5 (aarF domain containing kinase 5)
- DDAH2 (DDAH family member 2, ADMA-independent)
- NR2F6 (nuclear receptor subfamily 2 group F member 6)
- SPATA13 (spermatogenesis associated 13)
- EXT1 (exostosin glycosyltransferase 1)
- MDP1 (magnesium dependent phosphatase 1)
- URGCP (upregulator of cell proliferation)
- LRRCC1 (leucine rich repeat and coiled-coil centrosomal protein 1)
- DHRSX (dehydrogenase/reductase X-linked)
- FBRSL1 (fibrosin like 1)
- FAM241A (family with sequence similarity 241 member A)
- CSTF2 (cleavage stimulation factor subunit 2)
- CYTH2 (cytohesin 2)
- MBOAT2 (membrane bound glycerophospholipid O-acyltransferase 2)
- KIF1B (kinesin family member 1B)
- ANKRD16 (ankyrin repeat domain 16)
- LRRC49 (leucine rich repeat containing 49)
- TXNL4B (thioredoxin like 4B)
- B2M (beta-2-microglobulin)
- ZNHIT6 (zinc finger HIT-type containing 6)
- TRIM62 (tripartite motif containing 62)
- COL6A3 (collagen type VI alpha 3 chain)

Down-regulated or lower (148):
- TBC1D10A (TBC1 domain family member 10A)
- MSX2 (msh homeobox 2)
- NAPB (NSF attachment protein beta)
- KPTN (kaptin, actin binding protein)
- TESK1 (testis associated actin remodelling kinase 1)
- LACC1 (laccase domain multifunctional purine nucleosidase 1)
- UHMK1 (U2AF homology motif kinase 1)
- CALD1 (caldesmon 1)
- LIME1 (Lck interacting transmembrane adaptor 1)
- TLE1 (TLE family member 1, transcriptional corepressor)
- DMWD (DM1 locus, WD repeat containing)
- HOXA10 (homeobox A10)
- FTL (ferritin light chain)
- PLAU (plasminogen activator, urokinase)
- ZNF414 (zinc finger protein 414)
- OTULINL (OTU deubiquitinase with linear linkage specificity like)
- PKD2 (polycystin 2, transient receptor potential cation channel)
- MAU2 (MAU2 sister chromatid cohesion factor)
- ZDHHC18 (zDHHC palmitoyltransferase 18)
- NRBP2 (nuclear receptor binding protein 2)
- RAD51B (RAD51 paralog B)
- FAM219A (family with sequence similarity 219 member A)
- CHKB (choline kinase beta)
- ZMYM6 (zinc finger MYM-type containing 6)
- CINP (cyclin dependent kinase 2 interacting protein)
- PIK3CD (phosphatidylinositol-4,5-bisphosphate 3-kinase catalytic subunit delta)
- ZNF525 (zinc finger protein 525)
- UBE2Q2 (ubiquitin conjugating enzyme E2 Q2)
- COPRS (coordinator of PRMT5 and differentiation stimulator)
- CERS4 (ceramide synthase 4)
- ANK2 (ankyrin 2)
- KLC3 (kinesin light chain 3)
- RASGRP2 (RAS guanyl releasing protein 2)
- PRG4 (proteoglycan 4)
- CYBRD1 (cytochrome b reductase 1)
- SHFL (shiftless antiviral inhibitor of ribosomal frameshifting)
- EEPD1 (endonuclease/exonuclease/phosphatase family domain containing 1)
- FMNL1 (formin like 1)
- SPHK2 (sphingosine kinase 2)
- MSANTD4 (Myb/SANT DNA binding domain containing 4 with coiled-coils)
- HACD1 (3-hydroxyacyl-CoA dehydratase 1)
- SLC30A6 (solute carrier family 30 member 6)
- ADAM22 (ADAM metallopeptidase domain 22)
- VWDE (von Willebrand factor D and EGF domains)
- IFIT3 (interferon induced protein with tetratricopeptide repeats 3)
- VSIG10 (V-set and immunoglobulin domain containing 10)
- PEX2 (peroxisomal biogenesis factor 2)
- CCDC158 (coiled-coil domain containing 158)
- NCOA4 (nuclear receptor coactivator 4)
- SLC25A26 (solute carrier family 25 member 26)
- RGPD8 (RANBP2 like and GRIP domain containing 8)
- ADGRV1 (adhesion G protein-coupled receptor V1)
- TACSTD2 (tumor associated calcium signal transducer 2)
- IKBKG (inhibitor of nuclear factor kappa B kinase regulatory subunit gamma)
- DLG1 (discs large MAGUK scaffold protein 1)
- OPHN1 (oligophrenin 1)
- CEP89 (centrosomal protein 89)
- ZNF77 (zinc finger protein 77)
- GDPGP1 (GDP-D-glucose phosphorylase 1)
- SEMG1 (semenogelin 1)
- AGPAT4 (1-acylglycerol-3-phosphate O-acyltransferase 4)
- APOE (apolipoprotein E)
- SS18 (SS18 subunit of BAF chromatin remodeling complex)
- ZNF587 (zinc finger protein 587)
- ZNF600 (zinc finger protein 600)
- NDRG1 (N-myc downstream regulated 1)
- TSC22D4 (TSC22 domain family member 4)
- ZNF624 (zinc finger protein 624)
- ADAMTS14 (ADAM metallopeptidase with thrombospondin type 1 motif 14)
- VTN (vitronectin)
- ALKBH1 (alkB homolog 1, histone H2A dioxygenase)
- ZRSR2 (zinc finger CCCH-type, RNA binding motif and serine/arginine rich 2)
- PCDH1 (protocadherin 1)
- CALU (calumenin)
- ZNF503 (zinc finger protein 503)
- S100A14 (S100 calcium binding protein A14)
- HM13 (histocompatibility minor 13)
- CRAT (carnitine O-acetyltransferase)
- HSD17B7 (hydroxysteroid 17-beta dehydrogenase 7)
- DUS4L (dihydrouridine synthase 4 like)
- TMED1 (transmembrane p24 trafficking protein 1)
- YIF1A (Yip1 interacting factor homolog A, membrane trafficking protein)
- TMEM9 (transmembrane protein 9)
- TVP23C (trans-golgi network vesicle protein 23 homolog C)
- ZNF142 (zinc finger protein 142)
- CALHM2 (calcium homeostasis modulator family member 2)
- HEXB (hexosaminidase subunit beta)
- SEPTIN5 (septin 5)
- TCP11L1 (t-complex 11 like 1)
- KLHL7 (kelch like family member 7)
- ZNF557 (zinc finger protein 557)
- MYZAP (myocardial zonula adherens protein)
- ALS2CL (ALS2 C-terminal like)
- PIP (prolactin induced protein)
- F5 (coagulation factor V)
- EPB41L5 (erythrocyte membrane protein band 4.1 like 5)
- IGFBP3 (insulin like growth factor binding protein 3)
- SH2B1 (SH2B adaptor protein 1)
- ZNF823 (zinc finger protein 823)
- PER1 (period circadian regulator 1)
- F13A1 (coagulation factor XIII A chain)
- PTPRE (protein tyrosine phosphatase receptor type E)
- FAM114A1 (family with sequence similarity 114 member A1)
- GGT1 (gamma-glutamyltransferase 1)
- FKBP14 (FKBP prolyl isomerase 14)
- ZNF490 (zinc finger protein 490)
- CRELD1 (CRELD disulfide isomerase 1)
- ATG4C (autophagy related 4C cysteine peptidase)
- TULP3 (TUB like protein 3)
- SEMG2 (semenogelin 2)
- SPATA2L (spermatogenesis associated 2 like)
- CPPED1 (calcineurin like phosphoesterase domain containing 1)
- ILRUN (inflammation and lipid regulator with UBA-like and NBR1-like domains)
- HBA1 (hemoglobin subunit alpha 1)
- NAT1 (N-acetyltransferase 1)
- RASAL1 (RAS protein activator like 1)
- PWWP3A (PWWP domain containing 3A, DNA repair factor)
- ZNF417 (zinc finger protein 417)
- NFKBIL1 (NFKB inhibitor like 1)
- TMOD2 (tropomodulin 2)
- FAM3A (FAM3 metabolism regulating signaling molecule A)
- RNF170 (ring finger protein 170)
- SGCE (sarcoglycan epsilon)
- ADPRH (ADP-ribosylarginine hydrolase)
- LPIN1 (lipin 1)
- CLDN3 (claudin 3)
- TM7SF3 (transmembrane 7 superfamily member 3)
- AZGP1 (alpha-2-glycoprotein 1, zinc-binding)
- F2 (coagulation factor II, thrombin)
- KCNN4 (potassium calcium-activated channel subfamily N member 4)
- ADAM21 (ADAM metallopeptidase domain 21)
- OASL (2'-5'-oligoadenylate synthetase like)
- NR4A1 (nuclear receptor subfamily 4 group A member 1)
- KAT14 (lysine acetyltransferase 14)
- ZNF616 (zinc finger protein 616)
- GGACT (gamma-glutamylamine cyclotransferase)
- LYPD3 (LY6/PLAUR domain containing 3)
- FN1 (fibronectin 1)
- BAK1 (BCL2 antagonist/killer 1)
- PHF1 (PHD finger protein 1)
- PLEK (pleckstrin)
- ZBED8L (ZBED8 like)
- ABHD3 (abhydrolase domain containing 3, phospholipase)
- TFDP2 (transcription factor Dp-2)
- FGG (fibrinogen gamma chain)
- TIMP3 (TIMP metallopeptidase inhibitor 3)
- MTRES1 (mitochondrial transcription rescue factor 1)
- TNFRSF10D (TNF receptor superfamily member 10d)

Set: AKR1C3-IN-1
